Organism: Homo sapiens
Source: Enrichr library LINCS L1000 Chem Pert
Set type: genes differentially expressed after treatment with a drug or compound
Resource: https://clue.io/

Up-regulated or higher (18):
ABHD2, ADA, ADAP2, ANAPC5, AOX1, AP1M2, ATP8A1, BRAP, CCL5, CHIC2, CYP4B1, EHMT1, FGA, FXYD5, HEMK1, NAXD, NPAS1, NTRK2

Down-regulated or lower (21):
- PLXNB2 (plexin B2)
- ZNF132 (zinc finger protein 132)
- ABI2 (abl interactor 2)
- PTMA (prothymosin alpha)
- RETREG2 (reticulophagy regulator family member 2)
- ANK2 (ankyrin 2)
- PODNL1 (podocan like 1)
- TM4SF1 (transmembrane 4 L six family member 1)
- RBPMS (RNA binding protein, mRNA processing factor)
- MTCL1 (microtubule crosslinking factor 1)
- PATZ1 (POZ/BTB and AT hook containing zinc finger 1)
- TM6SF1 (transmembrane 6 superfamily member 1)
- CEP85 (centrosomal protein 85)
- BEST2 (bestrophin 2)
- PRKX (protein kinase cAMP-dependent X-linked catalytic subunit)
- LMF2 (lipase maturation factor 2)
- SPATA6 (spermatogenesis associated 6)
- ARSD (arylsulfatase D)
- IDH2 (isocitrate dehydrogenase (NADP(+)) 2)
- BIRC5 (baculoviral IAP repeat containing 5)
- DBR1 (debranching RNA lariats 1)

Set: CPC014 SKB 24H-a8674-10.0
